# FER knockdown 96h PC3

Organism: Homo sapiens
Source: Enrichr library L1000 Kinase and GPCR Perturbations
Set type: genes differentially expressed after knockdown, knockout, mutation or overexpression of the named gene
Resource: https://clue.io/

Up-regulated or higher (300):
HP, RUNX1, SYNGR1, LRP8, PRPF4, LCMT2, POMT2, PIBF1, IL18BP, IL1RAPL1, STX7, NPR3, CYP2A7P1, KIF2C, DGKB, APOL5, FFAR3, TCP10L3, TSSK2, NGB, CTC1, OBSCN, MTRF1, SLC5A5, AGER,
NOD1, NR2E1, ZC3H7B, PLAAT4, DISC1, AKAP7, CA7, SMURF1, FDX1, GTPBP1, SRP19, FBXL18, KCNC3, LOC220077, TGM5, NDUFAF1, SLC2A4RG, SHH, HTR5A, SFRP5, PTMS, UBAP1, TP53BP1, UNKL, USP22,
PPIP5K1, KIFC3, MTNR1B, HROB, HSPA9, BMX, SLC9A3, DAXX, PSMB2, PPARD, DDX43, TRPV5, SLC35A1, ANAPC5, SPPL2B, POLR1B, MAS1, CZIB, UBXN8, IGHG1, VWA7, SLTM, PANK4, CDKL5, GTF3C5,
PHLDA2, MYO19, CCNA2, HFE, TNPO2, LHX3, OTUD4, ZNF10, PRKCD, MAP1A, YEATS2, ACADS, MOS, SH3TC2, ARFGAP3, DMTF1, ZFP36, GLRA2, NPM1, LDHA, ZP2, CDCA3, UPK2, MIR622, GABRQ,
CST8, NSD3, TAF12, CCT8L2, DCAF13, JRK, PRPSAP1, CATSPERG, CDK5, TNPO3, GIP, LRRC37BP1, H2AP, KLHL1, CRB1, RBM4B, MED31, IFT122, SP1, PRDM12, MTHFSD, BCL3, RPL7A, TUBGCP4, PNO1,
MGAT3, SAFB2, ASMTL-AS1, EPB41L4A, SLC35E2B, CEACAM3, KATNIP, NHLH1, ADCY2, TAF9B, CASZ1, HES1, ERC2-IT1, MUC8, C1orf105, MTHFR, ARHGAP19, JAK3, HS2ST1, KCNC1, CRYGA, CHTOP, POLRMT, RBM12B-AS1, MEF2C,
AVPR1A, ZNF580, EPHX3, TCF25, SARDH, NMT1, AHCYL2, RRS1, RPL36A, EAPP, GPR6, NCKIPSD, THOC1, TMEM143, NCKAP1L, KRTAP1-1, CACNG5, BRD3OS, PROP1, PSMD5, INO80D, RBFOX1, TLN1, C1orf159, UBR7,
SMC1A, RECQL5, MYBPC3, H2AC18, RNF122, PSG11, GATB, MAPK4, CAMK1G, NOTCH1, SLC30A3, GTF2E2, NUDCD3, HNRNPK, LILRA5, AGRN, SSX3, LRRFIP1, CSF3, FGF12, GPR176, CACNA1G, DGCR6L, RREB1, RHO,
FAM114A2, POLA2, XRCC3, IRF2, SOCS7, GPR173, LOC100505870, ZCCHC14, COMMD8, MAP2K5, SLC25A12, CYP4F8, FGF16, RBM7, POU2F2, SDHB, ZNF667, FER1L4, ZNF276, TP63, MC2R, ARL4D, RAP1GAP, FBXO41, KSR1,
KDM8, OR2H2, RPL17, FRMD8, PIP4K2B, PFKFB2, CNGB3, TWF2, CCDC57, FAM120C, PSMB1, H1-1, HRH3, PLXNA1, CORO1C, ACOT11, HCN4, LYZL6, KCNA1, DMAC2, GPR4, MYCBP, PRDM11, INPP5D, H3C8,
ZNF248, RNF19B, UBQLN2, PPP6R2, ZNF428, ZSCAN9, PPARG, PAX5, NTRK2, DGKG, BMP8A, GRK5, CHMP5, RNF126P1, CDK3, CEP250, NDUFB6, GRM2, MGST3, ASPSCR1, MYC, NOL8, SERPIND1, KIAA0753, MRPS2,
INTS15, SLC8B1, AVPR1B, ZFTRAF1, NOS1, RHOBTB2, SEC14L3, RARB, AK2, LAMP2, DDX46, SMC6, PUM2, IQGAP2, POLR2E, SLC6A6, AIMP1, PAK4, LIPA, NCLN, SCN8A, FAM86C1P, LOC730227, NOC4L, KLHL29

Down-regulated or lower (300):
ABCA7 ACAT2 ACHE ACSM1 ADAM2 ADAM5 AGFG1 AGGF1 AGPAT4 ALOX12B AMOT ANKRA2 APBB1 AQP7 ARAP1 ARPIN ASH1L ASNS ATP5MC3 ATP7A ATRX BARX1 BAZ2A BCL7A BICDL1
BTBD18 BTNL2 C2orf72 C8orf44 CARM1 CASS4 CAT CCDC198 CCDC88C CD1E CD47 CDC42 CENPT CHAC1 CHD2 CHD4 CHST3 CIDEC CILP CISD1 CKS2 CLASP2 CLCN7 CLK2 CLN8
CLSTN1 COG2 COL4A3 COQ6 CREB1 CROCCP3 CSPG4 CSPP1 CT62 DEDD DERL1 DHRS11 DHRS7 DHX58 DMAC2L DNASE1 DUSP14 DUSP3 DYNC1LI2 DYNC2I1 ELAC1 ELOVL2 EMC3 EMILIN2 ENAH
ERAP1 ERC1 ERGIC2 FAAP24 FAM50A FAM90A1 FAT1 FGF2 FKRP FLT4 FOXN1 FSCN2 FXN FZD1 GAB2 GABPB1 GAGE1 GAGE3 GATA1 GDAP1L1 GFRA1 GJC1 GLE1 GLUD2 GLYR1
GNAT1 GNGT1 GOLGA2P5 GON4L GOSR2 GPRC5B GPX5 GSTA1 GTF3C3 H2AZ1 H4C1 HIC1 HIF3A HIPK3 HIRIP3 HLA-DPA1 HLA-DRA HMG20B HPSE2 HSDL2 IAPP IFNAR2 IL1RAPL2 IL23A INSL5
KANSL1L KDELR2 KLHL22 KLRG1 KPLCE KRT31 KRT37 KRTAP2-4 KXD1 LBR LBX1 LFNG LINC01587 LOC100507164 LOC100507630 LOC51145 LRP1 LRRC20 LRRC41 LRRC49 LY6G5C LY6G6C MAD2L1BP MADCAM1 MAPK8IP2
MAPKAPK5 MBL1P MCM4 MCOLN3 MIA2 MID2 MNAT1 MRPL20 MT1G MTOR MTRF1L MYL9 NAA38 NCAPH2 NCBP1 NDUFA5 NISCH NKAPD1 NKIRAS2 NPAT NPEPL1 NPHP1 NPPC NRIP2 NUDT11
NUDT3 NUP205 OAS3 ONECUT1 OR1A1 OR3A1 OR3A2 OR7E19P OSM P4HA2 PATJ PBOV1 PCDH11X PCSK6 PDE12 PGRMC1 PHKG2 PIGK PKD1L1-AS1 PLA2R1 PLD3 PLIN3 PON3 POU3F4 PPM1A
PPP1R37 PPP2R5A PRAMEF11 PRKG1 PRMT2 PRSS50 PSMD7 PUF60 RAB33B RAD51 RASA1 RB1 RBMY2FP RCHY1 REPS1 RET RETREG2 RGS17 RIN1 RNF5 RO60 RPA1 RPL10 RPLP0 RTEL1
RTF2 RTL10 RUFY1 SAGE1 SEMA4G SEPTIN8 SIDT2 SKIC8 SLC11A2 SLC2A10 SLC35E3 SMAD4 SMO SOS1 SOX2 SPAG7 SPX SQSTM1 SS18L2 ST8SIA4 STAT3 STEEP1 STK39 STX17 STX4
SYF2 SZT2 TADA2A TAPBP TARDBP TBC1D19 TBC1D29P TBXA2R TDRD7 TEDAR THBS3 TIMM9 TIMP1 TINF2 TIPARP TLCD3A TMEM50A TMEM80 TNP1 TONSL TOP3A TP53I11 TRAF3 TRAF6 TREX2
TRIM10 TRIM31 TRIM33 TTC39A TTPA TUBB2B UBXN1 UFC1 UNC45A VPS54 WASHC5 XPA YY2 ZDHHC18 ZMPSTE24 ZMYM5 ZMYND10 ZNF34 ZNF362 ZNF385D ZNF668 ZNF671 ZNF695 ZNF821 ZW10
